Set: CPC007 A549 24H-BRD-K23673040-10.0
Species: Homo sapiens
Database: Enrichr library LINCS L1000 Chem Pert
Set type: genes differentially expressed after treatment with a drug or compound
Resource: https://clue.io/

Up-regulated or higher (64):
FOXG1, CNKSR1, PTK2B, DOCK6, DYNC2LI1, RUFY3, ADH5, HSD17B11, GRM4, CST6, ARFIP1, ASB4, ALX3, ABCA6, DYNLT3, AK2, ADCY2, CLN5, SH3BP5, CDHR1, SNCA, ASRGL1, APOE, APOBR, COQ8A,
UBE2C, EIF3M, DENR, ABCA5, TRIM13, EPS15, RASA1, BHMT2, DRD2, NPC1, FRZB, HDAC6, BAIAP2, ATRX, THAP11, FBXO7, ATP2B1, DNAJC4, AMDHD2, RPAIN, DSC3, LOXL1, CTSS, CGREF1, HILPDA,
FBXO9, CBLL1, CCL17, HEMK1, CASKIN2, DDIT4, GTF2F1, C2CD5, RRP8, CBL, GRID2, PROS1, ERLIN1, NFIB

Down-regulated or lower (39):
ADAMTS7, ADCK2, AKAP13, AMD1, ARHGEF2, ARL1, BAD, BCAR3, BGN, BIN3, C7, CCHCR1, CCNC, CENPN, CES3, CHML, CHRNA4, CHST3, CIAO3, COA1, COPS7B, COPS8, CRLF1, GM2A, IFIT2,
IFNA2, IGHA1, IPO9, LHCGR, NPM1, OXCT1, PLA2G2E, PTMA, SIGLEC8, SLC30A3, SPICE1, TRAM2, WASF3, ZC2HC1C
